# EPZ-6438

Organism: Homo sapiens
Source: Harmonizome dataset DeepCoverMOA Drug Mechanisms of Action
Set type: drug perturbation
Association: gene-small molecule associations by differential expression of gene following small molecule perturbation
Measurement: protein expression by mass spectrometry

High expression (100):
CEMIP ATP13A2 ARHGAP44 S100A2 ZNF652 ABHD2 HMGCR MAGEF1 CGNL1 ZNF451 NRP1 LRP12 CERCAM MANEAL PROSER3 HOXB9 H3-3A AXIN2 HES1 ANTXR2 ENC1 ERCC6L2 MTSS2 ZNF324 MMACHC
B4GALT2 SGK3 STARD4 MISP3 CCDC18 ZFP1 OBSL1 TSPAN3 SHANK2 CYP24A1 NIN IFITM3 FZD1 TNNI3 IFI30 ARID5B BTBD8 RELT LZTS1 FRMD6 CCN3 XRCC2 LIPE MLLT3 FAM111B
PSMB9 TTLL4 BAIAP2 DUSP6 MPZL2 TSKU H3C1 COMMD6 CEMIP2 RUNX2 SNTB1 BORA ABTB2 ZNF446 RASSF7 CCNE2 H3C15 PLCB4 KLF13 SHC4 CARD10 CTSV VDR ABCB4 IDI1
NOS1AP TP73 FDFT1 DNM1 PCSK9 KLF4 IGSF3 PIMREG ABRAXAS1 SERPINE1 CD63 NHEJ1 DOLPP1 POLR2I ISCA2 TNS3 FBXO42 RASGRP2 NES COMMD3 MT1F LAPTM4A ROR1 ZNF124 LRRC45

Low expression (100):
PIWIL2, AZGP1, DNAJB12, LRFN3, ZNF436, DNAJB14, UNC93B1, ZNF771, LMF2, HSPG2, TFR2, ATP6V1F, NUDT14, SPAG5, PLEKHB1, CMC4, BOK, ALG8, PSIP1, ITFG2, L1RE1, POFUT3, KNSTRN, KDELR3, PLAUR,
TTC9C, MIIP, CPN1, KIAA0232, MT-CO1, TNFAIP1, TRIM62, PROSER1, RABEP2, CIC, CNST, CHST7, NECTIN3, MSLN, KPTN, ABHD13, NGFR, PLEKHA3, TEX15, JAK3, ATXN1L, MDP1, XYLT2, PIGH, NDUFA11,
GAS2L1, PLEKHH2, SLC17A5, NR1D2, VWA5A, JMJD4, GXYLT1, FBXL20, CCDC127, CDON, CEBPZOS, ZNF689, TIAM2, NAA80, NCKAP5L, SLC38A2, TEP1, TWNK, GPATCH2L, ACTN4, MITD1, BCL7B, TRERF1, ARHGAP23, RNF126,
NOP10, RAD51B, UBXN8, HS3ST1, TFPI, TMEM186, ARHGEF6, NDUFAF6, MOB2, DCBLD1, TUBB4A, RUSC2, TFB2M, NOVA1, TNFRSF6B, CFAP57, HRH1, TK2, C1QTNF3, SAT2, IER5L, GNAI1, CBR3, EREG, MATR3

Link: https://pubchem.ncbi.nlm.nih.gov/compound/66558664
